Organism: Homo sapiens
Source: CM4AI KOLF21J CRISPRi Gene Perturbation Atlas, Harmonizome

Up-regulated genes (217):
TENT4A, AMMECR1, ABCA4, PAGE2B, C15orf62, IRX5, ART1, MSANTD5, FHL5, SCRT1, BRPF3, GPER1, PCDHAC1, ADAD2, NT5C1A, RASGRF2, ENTPD8, RPL36AL, TRPC5OS, GSS, ATP6V0D2, SFTA2, PMCH, LORICRIN, SPATA31H1,
SLC6A7, GMFG, IGFBP3, ADGRG4, ABCA13, EOMES, BMP3, GALR3, DCT, ITPKA, GATA4, TDRD6, B3GNT6, CBLIF, ATP13A3, PRAG1, PPP1R27, RXFP1, ABCB4, SAMD7, MYH15, TUBA3D, GDI1, CTSS, IL1B,
CD55, SUPT20H, TAMALIN, ENPP6, MARCKSL1, ZNF266, MBD2, ZNF385D, OXGR1, SIRPB2, DAPK1, STPG3, ATOH8, MRPS23, GJB2, APOL6, ANGPTL6, FAM237B, THAP4, TRMT112, NLRP14, TPTE2, INSRR, STC1, LRRIQ3,
MKS1, MROH2B, NPIPB15, NLRP3, CASP4, CYP27B1, ALG10B, MRPL13, GUCA1B, RAG2, EFR3B, TEX9, ROPN1B, MSC, NPIPB8, DSG3, TMEM132C, CLCA1, MAP1LC3C, NHEJ1, AGPAT5, CTIF, TPSG1, ERICH6, ZNF492,
ITGAL, RIIAD1, S100A14, IRAG2, CFAP61, PSG4, ITPRIPL1, PIWIL3, ARMCX5-GPRASP2, UMOD, S100A5, CHRNG, RERG, KRT77, NMUR1, RMND5A, PNPLA1, NBPF14, LOX, PXMP2, ADRB2, ZC3H12D, GATA2, PAGE4, RPUSD3,
SCN10A, BMP5, ZNF831, KLK7, CERS3, PSENEN, C11orf58, AKR7L, NFKB2, AOC1, C22orf31, SULT1E1, LRRC43, PLEK2, COX4I2, SMPD3, ATP6V0E1, TNFSF14, EPX, SERPINA11, RSPH4A, GFAP, PCP2, COMP, NR4A3,
ADCYAP1, DOP1A, TMEM117, H3-3B, AIPL1, CAMKK1, MT1M, ELP6, SPRR1B, OR2B2, CIITA, CXCR6, SMIM5, CKM, ESAM, MEIG1, BTNL8, ZNF479, OGDH, TRIM31, TCERG1L, PYGM, MTTP, FITM1, CPB2,
MESP2, SCN1B, CCR4, TRIM15, CTXN2, TTLL2, P2RY13, TIA1, TENT5C, CNR2, GOLGA7B, RIT2, HMGA1, CYP1A2, SLC33A2, GLOD5, USP17L7, PTGES2, CACNG4, TPST1, BMPR1A, AJM1, HCRT, PRAP1, FGF17,
THEMIS, SLC9D1, SLC22A14, ZFP41, SASH3, IL12RB1, SLC39A4, APPL1, OPRL1, GUCY2D, SELPLG, RHCG, TMPRSS7, MISP, GLUD2, ACER1, LYZL6

Silenced gene: RHBDD3
